Gene list: BRD-K50053371
Species: Homo sapiens
Database: Harmonizome dataset LINCS L1000 CMAP Chemical Perturbation Consensus Signatures
Set type: small molecule perturbation
Association: gene-small molecule associations by differential expression of gene following small molecule perturbation
Measurement: gene expression by L1000 assay

Increased expression (304):
ZNF84, ZBTB6, ZNF10, TRAPPC11, STAG1, ZNF518A, PPWD1, MANEA, ZSCAN32, LRP2BP, CEP152, ZNF184, MED21, MCM9, DIAPH3, POLI, METTL4, MOCOS, RPS6KC1, MNS1, ZNF41, ZBTB3, IBTK, XIAP, TMEM254,
BLTP3B, LRAT, PLK4, ZNF571, SECISBP2, KPNA5, BTN3A3, ZNF480, CFAP43, APOOL, SLTM, GOLGA6A, SOCS6, CENPC, GPX5, THAP9, MPPED2, JAK2, RCOR3, PDE10A, TRIP4, HAUS3, IQCH, THAP9-AS1, TVP23B,
NEK1, ZBTB14, ICE2, ZBED8, R3HCC1L, BTN3A2, PCNX4, POLR1HASP, CCDC121, SENP7, ZNF510, CCNT2, C2orf42, NSUN7, GCNT2, ACTR8, ZC3H11A, BTD, ZNF75D, CENPI, AGA, QTRT2, ABCC10, GNAT3, CPEB3,
ZCCHC4, FAM149B1, CEP97, MFAP3, PNISR, ERI2, HTN1, ARSB, THUMPD1, WDR33, TUSC3, ADCY10, ZNF266, SEC22A, ING2, CXCL11, HARS2, FOLH1B, ACAD8, ZFP69B, GATAD1, OARD1, GPATCH2L, ZNF532, EMSY,
MTNAP1, CEP192, RIPK1, MTO1, UGT8, ZNF140, HLA-DMA, RRN3, APTX, ZNF287, NOTCH2, STEEP1, CNTLN, EDDM3A, HNRNPA3P1, WAPL, RINT1, ZNF391, ZNF280D, CEP135, STAM2, UBA5, SCN11A, CCDC82, RAB9BP1,
BCL2L13, LINC00115, ZNF112, GPATCH2, CLK4, FBXL4, KLRC3, MMP20, ACSM3, FAM204A, ODR4, TRPS1, SAYSD1, KRABD4, TBC1D12, NMT1, DDI2, HAUS6, RAB28, CILK1, PRDM4, KLF3-AS1, TRIP11, HERC2P3, ZNF711,
CBLL1, ZNF214, SPG11, USP53, TLR3, KLHL20, RNF111, SOX30, AP3S2, EOLA2-DT, REPS2, ING3, SMC5, VPS50, CHML, CDCP1, VCPIP1, MED14, ZNF236, BET1, GSAP, SMARCA2, MLYCD, COX7C, ZNF492,
PIGG, ZNF141, GTF2H5, CENPQ, ZNF227, H2AZ1, CDC73, DEK, RPAP3, CHTOP, FBXO5, EOLA2, ADGRV1, DMP1, TMX2, ZKSCAN5, FBXL7, FSCN1, PRPS1L1, CCPG1, KERA, ZNF695, ZNF764, ZNF329, RFC1,
IFNA5, CDK17, TMEM39A, RNF17, TMA16, DCLRE1A, ADGB, BRD8, AP4E1, FAM135A, DEPDC1, HAS2, LSM8, THAP10, N4BP2L2, GDAP2, HTR2C, ELF2, ZBTB33, TTC17, HMGN4, UPF3B, RAB3GAP1, SNX16, ZNF45,
LGSN, BRS3, MCM6, ATAD2B, UBE3A, TCF12, TUBGCP5, GCM2, TNKS2, CDC23, SGCD, ETFDH, SNAPC5, ARB2A, P2RY1, ETAA1, RASA1, PHF14, CALCA, APC, HERC4, ADGRG6, MRFAP1L1, DUS4L, ZNF674,
TMEM144, RBM23, SOX5, PEX12, PEX1, ADAM7, NAP1L2, TXNDC15, TAS2R8, CTAGE1, LCOR, AFF4, XPOT, NUP50, CYP39A1, AAGAB, MINPP1, DENND1B, SCN3A, SLC35F5, HMGB2, MMP16, SAGE1, KIFBP, SUPT7L,
SLC30A4, TAS2R16, ZNF180, SNX29P2, ZNF675, PHIP, MIS12, CSTF2T, RAB40A, GZMK, CLCC1, DUT, SSX1, MAGEC3, MAGEC1, ZNF177, PLA2R1, RBBP7, CLCA3P, BLZF1, STK26, RYR3, SUSD5, CRBN, GNE,
CNOT8, SIRT1, ZNF234, RPA1

Decreased expression (361):
MYBL2, DNM1, PRKCD, GTF2F1, GNAO1, CSK, NPDC1, ENTPD6, SH3GL1, CACNB3, B4GAT1, GIPC1, SH2B2, SH3BP2, ATP13A2, VASP, ABCG4, GFUS, GET1, PPP6R1, SYN1, SPSB1, KDELR1, DDX49, DBNDD1,
SAMD4B, MYH7B, CLIP3, EVPL, FSHB, AGPAT2, TERT, SLC35C1, LMTK2, CNOT3, BRMS1, ARID5A, ARHGDIA, PLD2, SASH3, HS6ST1, HR, MYO15A, SYT2, NADSYN1, BCAS4, CD79B, MT1E, CACNB1, PLK3,
CACTIN, RENBP, RAPGEF1, MMP15, ADRM1, KCNQ3, MARK4, SEMA6B, HRAS, DNM2, POLD1, MVP, IER3, CDR2L, RRP1, EDN1, GRINA, CCL24, PELP1, ARMC7, RPS6KA4, GRIK5, ZNRF4, MAP4K2, BIK,
TINAGL1, MAPK3, HS1BP3, DENND1C, LILRA4, CTSD, CALB2, NCLN, RUSC2, SPPL2B, REEP2, ARHGEF1, PYGB, NOP14-AS1, LRP3, OGFR, PITPNM1, HMHB1, LILRB3, CIC, MRPL4, MC1R, GNB2, SIRT6, SUPT6H,
KCNQ1DN, ITGB4, AHCY, PPP5C, MAN2B1, PKN1, ABR, ZC3H3, ARMC6, GGT5, PPP2R1A, SV2A, RARRES2, COPE, PAK4, SPTB, KIF1C, ATN1, FSTL3, PTPN1, PAFAH1B3, SDK2, OLA1, ZDHHC24, RASSF7,
SMG5, LILRB1, MYBPC3, CNN2, FSD1, OR10H1, RFX2, KANK3, MAP4, BLTP2, CEBPA, GPC1, DOK3, BSG, HSF1, CLDN9, ITPKC, TOP6BL, CALHM2, WDR62, UNC93B1, PSMC4, MYBBP1A, RUVBL2, HOXA3,
MRAS, FUT6, B4GALT7, SNCB, FOXK2, SLC17A9, BOP1, BATF3, MMP24, ATAD3A, MOSPD3, OSM, PADI1, TOLLIP, GMIP, GH2, EPN1, SBNO2, PML, SPIDR, HIVEP3, GUCA1B, NPR1, DOC2B, TAF10,
SNAI1, DIPK2B, CAPN5, USF2, FOXP3, NINJ1, SIGLEC5, SHBG, PEX16, PKMYT1, CACNB4, B3GNT3, AVPR1B, CC2D1A, PTGES2, UBTD1, UAP1L1, CALR, PPM1G, PLPPR3, ZNF444, TCTN2, NCR2, STRN4, LIMD2,
GPX4, GLP1R, TLN1, RALY, MYL9, CEBPE, VEGFB, KCNK10, DTX2, FKBP8, NDRG4, TIMP2, GPI, ZNF335, SH3BP1, ILK, HGH1, POMC, CARTPT, NFKBIB, THEMIS2, IL12RB1, RNF126P1, BORCS8, GIT1,
ZFTRAF1, ERI3, AAAS, ICOSLG, SIPA1L3, EFNA3, MXD3, CTIF, BAK1, RHOH, SPTAN1, MGAT3, SGK2, RHOG, ATP2B3, NOC2L, TGFB1, CLPTM1, RAB3IL1, ARHGEF16, MAP1S, DENND3, ENTPD2, DRC4, CDX1,
KCNIP2, PTPN6, ATP1A3, DMAC2, MRPS12, PYY2, PDE6G, RAB4B, HMX1, GRK2, GET3, TMEM259, LIMK1, APBB1IP, DEAF1, RHBDF2, KCNH4, MED9, SLC38A12, ADRA2B, CRH, DLGAP4, IFT88, SZRD1, FADS3,
EGLN2, TMEM160, YBX3, PCIF1, PRB1, MYO9B, RASA3, HOXA6, ARHGDIG, MISP, XRCC3, GYS1, ABCB8, NRCAM, ROBO3, MSC, FASN, SLURP1, HCFC1R1, JAK3, NABP2, HNF4A, LMX1B, MAP2K2, NDUFS8,
MGAT1, SAMD14, YWHAE, ZBTB7B, VRTN, ADISSP, LRRC41, RHOB, TNFSF9, NHERF1, WAS, GSK3A, CLPP, PRICKLE3, NSMF, SPTBN1, LIG1, ACOT7, CAMK2A, DHX34, TUBB3, SLC5A5, CCL2, IQSEC3, BIN1,
ETHE1, PNMA3, GSTM2, TNFSF14, RRP9, LGALS4, UBE2M, TCL1A, SIT1, SHARPIN, SLC9A3, PRMT2IP, GLI1, MGAT4B, GSTM1, EIF4G1, SPRR2B, CLIP2, TOMM40, ACTN4, PEPD, GPR50, PRKAR1B, TRAPPC9, EEF1A2,
PDLIM7, PRR34, SLC8A2, GID8, IRF7, LOXL1, NEFM, IL22RA1, DOK4, JPT1, REM1
